Organism: Homo sapiens
Source: Harmonizome dataset Tahoe Therapeutics Tahoe 100M Perturbation Atlas
Set type: drug perturbation
Association: gene-drug perturbation associations by differential expression of gene following drug perturbation
Measurement: gene expression by RNA-seq

Increased expression (100):
VEGFA, FAT1, ONECUT3, EEF1A1, CEMIP, KRT18, LDHA, DSPP, TNS4, HSPA8, KRT8, SPTBN1, MT2A, EEF2, ENO1, TSC22D1, MYH9, RPS3, H1-0, TUBB4B, TMEM45B, CEACAM5, RPL3, NDRG1, RPS12,
ITGB1, PLAUR, PLEC, RPS18, ETS2, HSP90AA1, SERPINB1, ABHD17C, CDH17, FOS, MUC5B, AREG, CALM2, KRT19, TPM3, EZR, EIF3A, CST3, BNIP3L, BNIP3, RPS2, CENPF, CYP3A5, CD44, LAMC2,
MUC6, NKD1, PTPRR, PRRC2C, CLDN4, SLC2A1, ITPRID2, SLC6A20, TMSB4X, KCNK1, ST3GAL1, ITGB4, PGK1, MACF1, EIF4B, TGFBR2, SRRM2, ZFP36, CALB1, DDX5, ATP1B1, ITGA2, PRSS3, ATP1A4, LAMB3,
SOX9, SEMA3B, PPP1R15A, BMP4, VDR, PRELID2, EPHA2, SYNCRIP, CALM3, MT1E, MUC13, MKI67, ASPH, DSG2, PTCH1, FLNB, P4HA1, EIF4H, MYL6, KLF5, SHB, KLF6, JUN, AHNAK2, EHF

Decreased expression (100):
- HSPA5 (heat shock protein family A (Hsp70) member 5)
- NPSR1 (neuropeptide S receptor 1)
- TMSB10 (thymosin beta 10)
- GPHN (gephyrin)
- HSP90B1 (heat shock protein 90 beta family member 1)
- GMDS (GDP-mannose 4,6-dehydratase)
- PABPC1 (poly(A) binding protein cytoplasmic 1)
- GAPDH (glyceraldehyde-3-phosphate dehydrogenase)
- SLC7A11 (solute carrier family 7 member 11)
- RPL35A (ribosomal protein L35a)
- VCL (vinculin)
- HSPD1 (heat shock protein family D (Hsp60) member 1)
- CD55 (CD55 molecule (Cromer blood group))
- IARS1 (isoleucyl-tRNA synthetase 1)
- RPLP1 (ribosomal protein lateral stalk subunit P1)
- AGAP1 (ArfGAP with GTPase domain, ankyrin repeat and PH domain 1)
- GFPT1 (glutamine--fructose-6-phosphate transaminase 1)
- MDM2 (MDM2 proto-oncogene)
- PTPRK (protein tyrosine phosphatase receptor type K)
- GDF15 (growth differentiation factor 15)
- AHNAK (AHNAK nucleoprotein)
- GARS1 (glycyl-tRNA synthetase 1)
- S100A6 (S100 calcium binding protein A6)
- AGR2 (anterior gradient 2, protein disulphide isomerase family member)
- RAB1A (RAB1A, member RAS oncogene family)
- MED13L (mediator complex subunit 13L)
- ANKRD17 (ankyrin repeat domain 17)
- SLC38A2 (solute carrier family 38 member 2)
- CANX (calnexin)
- RPS25 (ribosomal protein S25)
- RAB3GAP1 (RAB3 GTPase activating protein catalytic subunit 1)
- ARIH1 (ariadne RBR E3 ubiquitin protein ligase 1)
- ZFAND3 (zinc finger AN1-type containing 3)
- EXT1 (exostosin glycosyltransferase 1)
- ANKRD11 (ankyrin repeat domain 11)
- SEC31A (SEC31 homolog A, COPII component)
- BIRC6 (baculoviral IAP repeat containing 6)
- SETD5 (SET domain containing 5)
- FBXO11 (F-box protein 11)
- RPS24 (ribosomal protein S24)
- TAF1D (TATA-box binding protein associated factor, RNA polymerase I subunit D)
- EPS8 (EGFR pathway substrate 8, signaling adaptor)
- RPL27A (ribosomal protein L27a)
- TTC3 (tetratricopeptide repeat domain 3)
- ANTXR2 (ANTXR cell adhesion molecule 2)
- GOLGA4 (golgin A4)
- RTN3 (reticulon 3)
- COG5 (component of oligomeric golgi complex 5)
- HMGA1 (high mobility group AT-hook 1)
- PHLDA1 (pleckstrin homology like domain family A member 1)
- FBXW7 (F-box and WD repeat domain containing 7)
- PDIA3 (protein disulfide isomerase family A member 3)
- GNAS (GNAS complex locus)
- RPS16 (ribosomal protein S16)
- RNF145 (ring finger protein 145)
- MBNL1 (muscleblind like splicing regulator 1)
- TPT1 (tumor protein, translationally-controlled 1)
- RAB10 (RAB10, member RAS oncogene family)
- MON2 (MON2 regulator of endosome-to-Golgi trafficking)
- GREB1L (GREB1 like retinoic acid receptor coactivator)
- ZSWIM6 (zinc finger SWIM-type containing 6)
- ALCAM (activated leukocyte cell adhesion molecule)
- RAP1B (RAP1B, member of RAS oncogene family)
- RPS23 (ribosomal protein S23)
- LOC112694756 (uncharaterized LOC112694756)
- RBM39 (RNA binding motif protein 39)
- BCAT1 (branched chain amino acid transaminase 1)
- SCD (stearoyl-CoA desaturase)
- HERC4 (HECT and RLD domain containing E3 ubiquitin protein ligase 4)
- PNISR (PNN interacting serine and arginine rich protein)
- RPL34 (ribosomal protein L34)
- CD46 (CD46 molecule)
- ZCCHC7 (zinc finger CCHC-type containing 7)
- ARID4B (AT-rich interaction domain 4B)
- RBPJ (recombination signal binding protein for immunoglobulin kappa J region)
- PDLIM5 (PDZ and LIM domain 5)
- APBB2 (amyloid beta precursor protein binding family B member 2)
- FNDC3B (fibronectin type III domain containing 3B)
- PTEN (phosphatase and tensin homolog)
- KDM3A (lysine demethylase 3A)
- AP3B1 (adaptor related protein complex 3 subunit beta 1)
- MED13 (mediator complex subunit 13)
- S100P (S100 calcium binding protein P)
- MKLN1 (muskelin 1)
- CNOT2 (CCR4-NOT transcription complex subunit 2)
- TFRC (transferrin receptor)
- INSIG1 (insulin induced gene 1)
- WDR45B (WD repeat domain 45B)
- PTBP3 (polypyrimidine tract binding protein 3)
- PCBP2 (poly(rC) binding protein 2)
- MBNL2 (muscleblind like splicing regulator 2)
- MYO1E (myosin IE)
- ZNF207 (zinc finger protein 207)
- LRPPRC (leucine rich pentatricopeptide repeat containing)
- GNB1 (G protein subunit beta 1)
- TFG (trafficking from ER to golgi regulator)
- TAS2R14 (taste 2 receptor member 14)
- RPS6 (ribosomal protein S6)
- PERP (p53 apoptosis effector related to PMP22)
- EIF1 (eukaryotic translation initiation factor 1)

Gene set: Adenosine_LS 180
Adenosine perturbation in LS 180 cell line (Tahoe Therapeutics)
